# LJP006 HEPG2 24H-AZD-5438-10

Organism: Homo sapiens
Source: Enrichr library LINCS L1000 Chem Pert
Set type: genes differentially expressed after treatment with a drug or compound
Resource: https://clue.io/

Up-regulated or higher (182):
ACAA1 ACKR3 ACOT7 ACP5 ADAMTS1 ADD3 ADH1B AHCY AHCYL1 AKR1A1 ALCAM ALDH5A1 ALDH6A1 AMFR AOC1 APOE AQP9 ASAH1 ATF3 ATOX1 ATP2B1 ATP6AP1 ATP6V0E2 ATRAID BHLHE40
BID BSCL2 CD81 CD86 CDKN1C CEACAM6 CERS6 CFH CLEC4A CLEC7A CLNS1A COG5 COL11A1 COL3A1 COL5A2 COX17 CRTAP CTBS CTSB CTSC CTSL CTSZ CTTN CYFIP2 DMXL2
DNAJC10 DNAJC6 DNASE1L1 DRAP1 ECHDC2 ECM1 EGR1 EID1 ENPP2 EPHB2 EPHX1 ERP29 FCGR1BP FMO2 FOLR1 FOSB GAA GALNT12 GALNT7 GFUS GLUL GM2A GNG10 GPM6A GPNMB
GSTP1 GUK1 HBB HLA-B HLA-DQA1 HLA-DQB1 HSD11B1 HSD17B4 HTATIP2 ICMT IDS IER3 IFITM1 IL7R ISG15 KCNJ2 KCNMA1 KYNU LAGE3 LAMP1 LDHB LEF1 LGMN LRPAP1 LSM5
LTA4H MACROH2A1 MAN2B1 MAN2B2 MAOA ME1 METRN MMP12 MPP1 MS4A4A MYO6 NDUFA1 NDUFB2 NEBL NME4 NMU OGFOD3 P4HA1 PAK6 PCYOX1 PDIA5 PER2 PHACTR1 PHLDA2 PIGT
PLAT PLAU PLEKHB1 PLTP PPIC PPM1H PPT1 PRAME PROS1 PRSS21 PSENEN PTGS1 PTP4A2 QPRT QSOX1 RCAN1 REEP5 RHOQ RUBCNL S100A9 SCG2 SCP2 SCPEP1 SELENOW SERPINA1
SERPINE1 SERPINI1 SHANK2 SLC39A8 SLC67A1 SNX10 SORD SPINT2 SPP1 SSR4 STC1 SUCLG2 TFPI THBD TMBIM6 TMED3 TMED9 TMEM109 TREM1 TRIB2 TSPAN3 TTC3 TXNIP UBL5 UCHL1
UQCR11 UQCRQ VAT1 VIM VWA8 WIF1 ZDHHC11

Down-regulated or lower (115):
- CEBPA (CCAAT enhancer binding protein alpha)
- EAPP (E2F associated phosphoprotein)
- RAE1 (ribonucleic acid export 1)
- XBP1 (X-box binding protein 1)
- SPTSSA (serine palmitoyltransferase small subunit A)
- TNFRSF1A (TNF receptor superfamily member 1A)
- CCNA2 (cyclin A2)
- SLC38A1 (solute carrier family 38 member 1)
- G3BP2 (G3BP stress granule assembly factor 2)
- MSMB (microseminoprotein beta)
- TM4SF1 (transmembrane 4 L six family member 1)
- SOX9 (SRY-box transcription factor 9)
- SLC38A2 (solute carrier family 38 member 2)
- POU2AF1 (POU class 2 homeobox associating factor 1)
- MTUS1 (microtubule associated scaffold protein 1)
- TCF7L2 (transcription factor 7 like 2)
- MYC (MYC proto-oncogene, bHLH transcription factor)
- CD200 (CD200 molecule)
- ATP1B1 (ATPase Na+/K+ transporting subunit beta 1)
- NOP56 (NOP56 ribonucleoprotein)
- GJA1 (gap junction protein alpha 1)
- IGFBP4 (insulin like growth factor binding protein 4)
- PCNA (proliferating cell nuclear antigen)
- IGHM (immunoglobulin heavy constant mu)
- RNF19B (ring finger protein 19B)
- CDC42EP4 (CDC42 effector protein 4)
- LPAR6 (lysophosphatidic acid receptor 6)
- HMGCS1 (3-hydroxy-3-methylglutaryl-CoA synthase 1)
- SERPINB5 (serpin family B member 5)
- HPGD (15-hydroxyprostaglandin dehydrogenase)
- HSPA1A (heat shock protein family A (Hsp70) member 1A)
- DNAJA1 (DnaJ heat shock protein family (Hsp40) member A1)
- KRT15 (keratin 15)
- ADGRG2 (adhesion G protein-coupled receptor G2)
- PLK1 (polo like kinase 1)
- H2AX (H2A.X variant histone)
- AURKA (aurora kinase A)
- IGKV4-1 (immunoglobulin kappa variable 4-1)
- CDC25A (cell division cycle 25A)
- DNAJB1 (DnaJ heat shock protein family (Hsp40) member B1)
- USP22 (ubiquitin specific peptidase 22)
- HMOX1 (heme oxygenase 1)
- ZFP36L2 (ZFP36 like 2 zinc finger CCCH-type)
- IDI1 (isopentenyl-diphosphate delta isomerase 1)
- ARHGEF3 (Rho guanine nucleotide exchange factor 3)
- GRWD1 (glutamate rich WD repeat containing 1)
- LTF (lactotransferrin)
- TASOR2 (transcription activation suppressor family member 2)
- OSER1 (oxidative stress responsive serine rich 1)
- TUBB4B (tubulin beta 4B class IVb)
- PNN (pinin, desmosome associated protein)
- TIMM9 (translocase of inner mitochondrial membrane 9)
- NXN (nucleoredoxin)
- GEMIN2 (gem nuclear organelle associated protein 2)
- KRT14 (keratin 14)
- CD24 (CD24 molecule)
- ZHX2 (zinc fingers and homeoboxes 2)
- TGFBR2 (transforming growth factor beta receptor 2)
- SEC24B (SEC24 homolog B, COPII component)
- NUP85 (nucleoporin 85)
- NGDN (neuroguidin)
- CCNB2 (cyclin B2)
- KLK5 (kallikrein related peptidase 5)
- NRIP1 (nuclear receptor interacting protein 1)
- PARP2 (poly(ADP-ribose) polymerase 2)
- SORL1 (sortilin related receptor 1)
- TOP2A (DNA topoisomerase II alpha)
- USP6NL (USP6 N-terminal like)
- PLCXD1 (phosphatidylinositol specific phospholipase C X domain containing 1)
- CRK (CRK proto-oncogene, adaptor protein)
- JCHAIN (joining chain of multimeric IgA and IgM)
- ITGA6 (integrin subunit alpha 6)
- JMJD6 (jumonji domain containing 6, arginine demethylase and lysine hydroxylase)
- SMAD1 (SMAD family member 1)
- UQCRFS1 (ubiquinol-cytochrome c reductase, Rieske iron-sulfur polypeptide 1)
- SOX4 (SRY-box transcription factor 4)
- EIF1 (eukaryotic translation initiation factor 1)
- GLRX (glutaredoxin)
- ERBB2 (erb-b2 receptor tyrosine kinase 2)
- TFAP2C (transcription factor AP-2 gamma)
- KRT23 (keratin 23)
- GSPT2 (G1 to S phase transition 2)
- IL32 (interleukin 32)
- IGKV1-5 (immunoglobulin kappa variable 1-5)
- CSTF1 (cleavage stimulation factor subunit 1)
- HSPA8 (heat shock protein family A (Hsp70) member 8)
- NET1 (neuroepithelial cell transforming 1)
- AKR1B10 (aldo-keto reductase family 1 member B10)
- TBP (TATA-box binding protein)
- NOC3L (NOC3 like DNA replication regulator)
- NKX3-1 (NK3 homeobox 1)
- KRT17 (keratin 17)
- NFIB (nuclear factor I B)
- TUBB3 (tubulin beta 3 class III)
- NFIL3 (nuclear factor, interleukin 3 regulated)
- TMPO (thymopoietin)
- S100P (S100 calcium binding protein P)
- ASF1A (anti-silencing function 1A histone chaperone)
- MRPL18 (mitochondrial ribosomal protein L18)
- NDC80 (NDC80 kinetochore complex component)
- PPP2R3C (protein phosphatase 2 regulatory subunit B''gamma)
- CEBPZ (CCAAT enhancer binding protein zeta)
- MYBPC1 (myosin binding protein C1)
- TOB2 (transducer of ERBB2, 2)
- RAB14 (RAB14, member RAS oncogene family)
- CA2 (carbonic anhydrase 2)
- TLE1 (TLE family member 1, transcriptional corepressor)
- BTBD3 (BTB domain containing 3)
- HOPX (HOP homeobox)
- TXLNA (taxilin alpha)
- TCP1 (t-complex 1)
- AKAP12 (A-kinase anchoring protein 12)
- MRPL15 (mitochondrial ribosomal protein L15)
- MED17 (mediator complex subunit 17)
- DHRS2 (dehydrogenase/reductase 2)
